Gene set: BRD-K91509126_-666_MCF7_6.0_h_10.0_um
Species: Homo sapiens
Database: Harmonizome dataset LINCS L1000 CMAP Signatures of Differentially Expressed Genes for Small Molecules
Set type: small molecule perturbation
Association: gene-small molecule associations by differential expression of gene following small molecule perturbation
Measurement: gene expression by L1000 assay

Increased expression (20):
ABCB6, AKR1C1, ALDH3A1, CD58, GCLM, HMGCS1, HMOX1, HOPX, IDH1, MAFB, MAT2A, ME1, MSMO1, NQO1, PGD, PSMB3, SCD, SLC7A11, TSKU, TXNRD1

Decreased expression (9):
- CKB (creatine kinase B)
- EIF5B (eukaryotic translation initiation factor 5B)
- FIS1 (fission, mitochondrial 1)
- GOLGA8A (golgin A8 family member A)
- GOLGA8B (golgin A8 family member B)
- HECA (HECA ribonucleoprotein granule regulator)
- LTBP3 (latent transforming growth factor beta binding protein 3)
- SERPINF1 (serpin family F member 1)
- ZEB1 (zinc finger E-box binding homeobox 1)
